Organism: Homo sapiens
Source: Enrichr library LINCS L1000 Chem Pert
Set type: genes differentially expressed after treatment with a drug or compound
Resource: https://clue.io/

Up-regulated or higher (98):
- ACKR3 (atypical chemokine receptor 3)
- ADH1B (alcohol dehydrogenase 1B (class I), beta polypeptide)
- AKAP8L (A-kinase anchoring protein 8 like)
- ANGPTL2 (angiopoietin like 2)
- ANKRD10 (ankyrin repeat domain 10)
- AOX1 (aldehyde oxidase 1)
- APOC2 (apolipoprotein C2)
- ASS1 (argininosuccinate synthase 1)
- ATF3 (activating transcription factor 3)
- BEX4 (brain expressed X-linked 4)
- BHLHE40 (basic helix-loop-helix family member e40)
- BTG2 (BTG anti-proliferation factor 2)
- CALD1 (caldesmon 1)
- CCL20 (C-C motif chemokine ligand 20)
- CCL5 (C-C motif chemokine ligand 5)
- CCL8 (C-C motif chemokine ligand 8)
- CD52 (CD52 molecule)
- CDKN1A (cyclin dependent kinase inhibitor 1A)
- CEBPD (CCAAT enhancer binding protein delta)
- CES2 (carboxylesterase 2)
- CFB (complement factor B)
- COL11A1 (collagen type XI alpha 1 chain)
- CPE (carboxypeptidase E)
- CXCL10 (C-X-C motif chemokine ligand 10)
- DYRK3 (dual specificity tyrosine phosphorylation regulated kinase 3)
- EFNA1 (ephrin A1)
- EGR1 (early growth response 1)
- EGR2 (early growth response 2)
- EGR3 (early growth response 3)
- ESR1 (estrogen receptor 1)
- FCGR1BP (Fc gamma receptor Ib, pseudogene)
- FOS (Fos proto-oncogene, AP-1 transcription factor subunit)
- FOSB (FosB proto-oncogene, AP-1 transcription factor subunit)
- GADD45A (growth arrest and DNA damage inducible alpha)
- GADD45B (growth arrest and DNA damage inducible beta)
- GLUL (glutamate-ammonia ligase)
- GPC1 (glypican 1)
- GSTM3 (glutathione S-transferase mu 3)
- H1-2 (H1.2 linker histone, cluster member)
- H2AC6 (H2A clustered histone 6)
- H2BC21 (H2B clustered histone 21)
- H2BC5 (H2B clustered histone 5)
- HBEGF (heparin binding EGF like growth factor)
- HES1 (hes family bHLH transcription factor 1)
- HLA-DQA1 (major histocompatibility complex, class II, DQ alpha 1)
- HLA-DQB1 (major histocompatibility complex, class II, DQ beta 1)
- HMOX1 (heme oxygenase 1)
- HSPA1A (heat shock protein family A (Hsp70) member 1A)
- HSPA6 (heat shock protein family A (Hsp70) member 6)
- ICAM3 (intercellular adhesion molecule 3)
- IFITM1 (interferon induced transmembrane protein 1)
- IGFBP5 (insulin like growth factor binding protein 5)
- JUN (Jun proto-oncogene, AP-1 transcription factor subunit)
- JUNB (JunB proto-oncogene, AP-1 transcription factor subunit)
- KDM4B (lysine demethylase 4B)
- LOX (lysyl oxidase)
- MAFF (MAF bZIP transcription factor F)
- MCOLN1 (mucolipin TRP cation channel 1)
- MICAL2 (microtubule associated monooxygenase, calponin and LIM domain containing 2)
- MICB (MHC class I polypeptide-related sequence B)
- MINDY1 (MINDY lysine 48 deubiquitinase 1)
- MME (membrane metalloendopeptidase)
- MT1E (metallothionein 1E)
- MT1F (metallothionein 1F)
- MXRA5 (matrix remodeling associated 5)
- MYC (MYC proto-oncogene, bHLH transcription factor)
- NCF2 (neutrophil cytosolic factor 2)
- NR4A2 (nuclear receptor subfamily 4 group A member 2)
- NUPR1 (nuclear protein 1, transcriptional regulator)
- PALLD (palladin, cytoskeletal associated protein)
- PDZD2 (PDZ domain containing 2)
- PEG3 (paternally expressed 3)
- PER2 (period circadian regulator 2)
- PMAIP1 (phorbol-12-myristate-13-acetate-induced protein 1)
- PSTPIP2 (proline-serine-threonine phosphatase interacting protein 2)
- RAMP1 (receptor activity modifying protein 1)
- RARRES2 (retinoic acid receptor responder 2)
- REG1A (regenerating family member 1 alpha)
- RIOK3 (RIO kinase 3)
- RSL1D1 (ribosomal L1 domain containing 1)
- S100A8 (S100 calcium binding protein A8)
- SCGB2A1 (secretoglobin family 2A member 1)
- SERPINF1 (serpin family F member 1)
- SOCS2 (suppressor of cytokine signaling 2)
- STC2 (stanniocalcin 2)
- TFPI2 (tissue factor pathway inhibitor 2)
- TIMM22 (translocase of inner mitochondrial membrane 22)
- TMEM45A (transmembrane protein 45A)
- TRIM22 (tripartite motif containing 22)
- TWIST1 (twist family bHLH transcription factor 1)
- TYROBP (transmembrane immune signaling adaptor TYROBP)
- UCP2 (uncoupling protein 2)
- UFM1 (ubiquitin fold modifier 1)
- VDAC1 (voltage dependent anion channel 1)
- VEGFA (vascular endothelial growth factor A)
- ZFP36 (ZFP36 zinc finger CCCH-type)
- ZMAT3 (zinc finger matrin-type 3)
- ZNF91 (zinc finger protein 91)

Down-regulated or lower (75):
PSMG1, RASA1, LAMB1, TUBB4B, KIF20A, CENPA, POLE2, MCM10, NFIB, CENPE, MARCKSL1, BUB1, SMC4, SLC26A2, NMI, TOP2A, CD58, TACC3, SPARC, H2AX, DPYSL2, CDC25B, NETO2, TUBB3, HMGB3,
TPX2, CSGALNACT1, TNC, HPGD, ASXL2, NUSAP1, PDS5A, AKAP7, HMGB1, EDNRB, JPT1, YKT6, AURKA, VCAN, HMGA2, PLK1, DLGAP5, KPNA2, TMX4, CIT, TBC1D4, AUTS2, CCNA2, MALL, ATP1B1,
CLTA, ASPM, SRPX, SPTAN1, RPS11, SYNM, GLRX, TMEM50A, ETV1, NCAPG, CDCA3, NPY, TLR4, GTPBP8, CDC20, TMPO, EPHA3, MET, HOXB7, PSIP1, SPTBN1, KEAP1, MAP7, MKI67, TGFBR2

Gene list: LJP005 A375 24H-CGP-60474-0.12
